Organism: Homo sapiens
Source: Harmonizome dataset LINCS L1000 CMAP CRISPR Knockout Consensus Signatures
Set type: gene perturbation
Association: gene-gene associations by differential expression of gene A following perturbation of gene B
Measurement: gene expression by L1000 assay

Increased expression (250):
SIRT3 LTF PPP1R3C RHOB TTN PLCB1 PGD CLU FUCA1 PFKM POLR2L CHKB ARMCX2 MET TNNT1 LRBA FIS1 MYBPC1 IFITM2 MYL1 RPS5 TNNC2 ACACA PRPF8 SLN
TRAPPC3 ACTA1 IMPA2 CKM NDRG3 PAFAH1B1 GOLM1 SMCO4 LOXL1 CHST15 ID1 NPY CD9 GSTP1 MN1 CD151 FOCAD FKBP14 CP MYL6B PCP4 NCOA1 CRYM RXRA GPX1
EIF2AK2 WFDC2 ADGRA3 SF3B3 ACTC1 STEAP3 CLIP3 MYL2 PLPP3 SCARA3 MB ZDHHC6 RPS4Y1 PHKA1 KIF1B MIOS IFITM3 GSTA4 GLUL TCTA ABCB6 TOP2B WNT5A DEAF1 XPO7
PIP4K2B KDELR3 AK1 CD14 TIA1 GSTT1 GABBR1 MCM6 ARL3 IDH2 LTA4H OLFM1 ABAT RAPSN PACSIN2 WDR7 PSMD3 LRIG1 EPAS1 FGFR3 BNIP3 SRD5A1 KIF20A RNF167 ALDH3A2
LPCAT1 EXPH5 ST7 BCR S100A9 SSBP2 COL1A2 NHERF1 PRMT1 PDE4A ARG2 MRTFB TRIB3 CIT CSRP3 SMARCA1 ANGEL2 RERE CDK14 DDHD2 PFN2 MSMB RPRD1A KLHL41 DIXDC1
NAGA IMPDH2 SIAH2 NEFH FHL1 BLVRB CPNE1 RBFOX2 BHLHE40 NIT1 TMEM135 SORD SMARCD3 F13A1 IQCE TNNI2 SMARCD2 PGGHG ADCY2 EMP3 LUC7L3 DESI1 EIF1AY MAPK1 FKBP10
NIPSNAP1 ST6GAL1 CA11 MAP1A DGS2 FAM3C ANKRD17 CLIC3 ASAP3 NDUFA5 PSD3 RNF41 PDAP1 CRLF1 BPGM SLC14A1 AKR1B1 KLHDC10 SORBS2 ZNF185 TNKS MYL11 MAP3K5 RAD23B IQSEC1
NT5DC2 TRRAP AKR1C2 VPS45 BIN1 SRPK2 CTSB TEAD4 TTC3 PYCR1 TMEM14A STEAP1 TNFAIP2 SRSF1 SERPINB3 CBR4 PCGF2 CRTC3 RANBP1 NUDT11 FUS ANXA6 CBS MPP1 LRRC17
HGSNAT RAB40B PAXIP1 CTR9 CETN2 VPS72 CSGALNACT1 KAZN G6PD CLSTN1 MYO5C ZBED2 SEMA4A IGFBP6 NUSAP1 PSRC1 RIC8A ORC5 CLCA2 HOXB2 PLAGL2 SETMAR GRIA2 ADGRE1 KDM1A
RAB13 RRBP1 NASP HIP1 ACADVL PRUNE1 PRUNE2 DLK1 TYK2 NFATC3 MAML1 HUWE1 CAPNS1 DVL3 GMPR2 AKR1C1 TGM2 KDM5D KIAA0232 MFAP1 IFI30 NQO1 CHTOP CYRIA NYNRIN

Decreased expression (250):
IFI27, AMIGO2, LSM5, MMP1, GREM1, IFI6, SCGB2A2, HSPA2, HSPA1A, ATF3, CXCL8, THBS1, FABP5, FABP4, CLIC5, CXCL2, ABCA8, TFRC, CXCL14, ADH1B, PLAAT3, DDX21, PITX3, GNAS, CLEC2B,
SNAI2, GATA6, PLIN2, TSPAN8, TGFBR3, HTRA1, IFI44L, ISG15, STK10, EPCAM, SCGB1D2, AREG, SLC39A8, LGALS4, ARHGAP15, MX1, IL7R, CCNA2, MUC2, IFIT1, IFIT3, RSAD2, PSMA7, CXADR, NVL,
SPINK1, DNAJA3, ADM, APOD, CA2, TENT5A, RPS27L, KRT8, REG1A, FYB1, BAMBI, FABP1, ZNF281, ZG16, LYN, MARCKS, SLC12A2, MX2, LGALS13, BBX, FCGBP, NEDD9, HSD17B2, ANXA1, PCK1,
KRT14, DSP, CD36, MFAP5, RCAN1, PLAT, KLF6, ATP1B3, SPINK4, LCP1, SST, MYH11, MCAM, CTSK, VAV3, MYO1B, IFI44, SLC38A2, RBMS1, PLN, CXCL3, S100A10, UGT2B28, COL10A1, KRT20,
KRT10, CA6, CST1, OASL, COX5A, SRPX, RGS1, CTSD, MAFF, SP110, GNG11, CRABP1, MIA, DKK1, NIBAN1, RNF128, AMDHD2, PKP2, IRF7, TCN1, AQP3, MMP3, TSC22D2, CXCL12, LAMP5,
CA4, SLC26A3, THBD, RRAGD, COX7A2, TM4SF1, ERGIC2, INHBA, BRD2, MBL2, HEPH, PBLD, ELOC, TAGLN, LMCD1, BTG1, HSP90AA1, CLTB, PHF1, AOC1, PLXNC1, POLR2D, HTR2B, GADD45A, GNG12,
MYBL1, KLF4, CD55, OAS3, TXN, GPA33, MS4A12, ZBTB10, MUC13, TRIB2, BPHL, DMBT1, S100B, IFIT2, MKNK2, GALC, LEFTY1, CLDN8, DYNLL1, CDH17, SFN, FST, IL6, CLCA1, HSD11B2,
SLC20A1, ISG20, RAPGEF5, EDNRB, JAG1, THBS2, GCH1, CYTL1, SLCO3A1, MAFG, IRS2, DPP4, TPD52, FILIP1L, TSPYL5, OAS2, GPX2, ADAT1, PLS3, CXCL1, SERPINB5, DNAJB2, DAXX, TFPI2, SCGB2A1,
GGH, LXN, REG3A, DPP8, RRAGC, SPON2, GNG5, JCHAIN, TCF21, PTGER4, FAM162A, INSM1, FGFR1, GOLT1B, KRT23, IER5, CMAHP, GPNMB, LRRFIP1, ITPRID2, EDN3, IKZF1, SLC38A1, TOX3, PPARG,
HERC5, MMD, RASGRP3, NSG1, CXCL11, PMP22, PAPSS2, NPY1R, NDE1, HOXB7, ATP5F1E, CES3, RNASE1, VPS35, GUCA2A, SWAP70, DCN, DCHS1, CHFR, ARL14, KRT81, PPT2, GARRE1, SERPINA5, MMP19

Gene list: APBA2
amyloid beta (A4) precursor protein-binding, family A, member 2. The protein encoded by this gene is a member of the X11 protein family. It is a neuronal adapter protein that interacts with the Alzheimer's disease amyloid precursor protein (APP). It stabilizes APP and inhibits production of proteolytic APP fragments including the A beta peptide that is deposited in the brains of Alzheimer's disease patients. This gene product is believed to be involved in signal transduction processes. It is also regarded as a putative vesicular trafficking protein in the brain that can form a complex with the potential to couple synaptic vesicle exocytosis to neuronal cell adhesion. Multiple transcript variants encoding different isoforms have been found for this gene. [provided by RefSeq, Jul 2008] (NCBI Entrez Gene Database, 321)
Link: https://ncbi.nlm.nih.gov/gene/321
